# Myod1 Mutation - MyoD altered at lysine residues 99, 102, and 104, ren mouse GSE6487 sample 1178

Organism: Mus musculus
Source: Enrichr library Gene Perturbations from GEO
Set type: genes differentially expressed after knockdown, knockout, mutation or overexpression of the named gene
Resource: http://www.ncbi.nlm.nih.gov/geo/

Up-regulated or higher (248):
Banf1, S1pr3, Eif6, Nenf, Ndufb8, Saa3, Laptm4b, Ppp1ca, Gm10269, Atp5f1e, Csrp2, Eif3d, Gcsh, Rplp1, Rpl8, Pgls, Txndc5, Ndufc1, Eftud2, Hmga1b, Ccl2, Gtf3c5, Rpl13a, Ctsl, Ruvbl2,
Mt1, Csf1, Trim28, Cct5, Dap, Rpl35, Oaz1, H2-T22, Tmbim6, Ddb1, Gng5, Rpl36a, Slc3a2, Rps8, Smyd2, Tubb5, Col6a1, Lmna, Rpl23a, Cks1b, Znhit1, Cox4i1, Ndufb11, Slc25a5, Eif1,
Fkbp8, Ahnak2, Apex1, Gstp1, Twist2, Ahcy, Rpl27a, Psmb5, Ass1, Srm, Crabp1, Bex3, Snx17, Ndufs7, Timp1, Lgals3, Crtap, Mmp3, Rps16-ps2, Prdx2, Cxcl12, Rpl28, Reep5, Atp5f1c, Prmt5,
Pebp1, Serpinb6a, Cox5a, Rps12-ps24, Tk1, Hspe1, Rpl18a, Tmem98, Anxa3, Rps17, Odc1, Tpi1, Cndp2, Nsfl1c, Mrpl12, S100a6, Fez1, Scap, Rps11, Scand1, Col6a2, Mtx1, Nhp2, Aprt, Rps27rt,
Elof1, Arhgdia, Phb2, Hint1, Uck2, Eif3k, Lamtor1, Uqcrh, Rps21, Rack1, Eif3i, Dram1, Atp5mc3, Anapc5, Atp5mf, Uqcc2, H2ax, S100a4, Ndufb10, Polr2m, Naa38, Rpl14, Ldha, Rpsa, Ccl7,
Gm10709, Rps27l, Gchfr, Cox6a1, Slc39a1, Cd99, Cnih1, Serpinf1, Eif3f, Plp2, Rps5, Ndufb4c, Nme2, Sec61g, Galk1, Rps13, Loxl3, Loxl1, Dpt, Csnk2b, Psmb6, Wdr83os, Eif3b, LOC100504949, Ddx39a,
Tmem176b, Gnb2, Cdk4, Itm2c, Socs5, Etfb, Ifitm2, Snrnp27, Ppm1g, Hadh, Gps1, Rpl36, Rpl37a, LOC100048552, Gsto1, Kars1, Snap47, Sod2, H2ac23, Pdpn, Plk2, Atp5mj, Stmn1, Pdgfrb, Clptm1l,
Tkt, Grem2, Ndufs8, Cck, Rpl11, Rnh1, Dcn, Shisa5, Psat1, Rpl34, Atp5f1d, Ap2m1, Cox6b1, Il1rl1, Cyb5a, Rpl19, Vdac2, Tuba1c, Alox5ap, Fau, Jun, Cox8a, Rps18-ps6, Esd, Glrx,
Rpl39l, Anxa2, Anp32b, Hexa, Vps28, Rpl38, Selenoh, Tnc, Eif3g, Gm6402, Emilin2, Thy1, Ndufb7, Timm13, Ifitm3, Clic1, Rpl32, Atp5mk, Tm4sf1, Lsm4, Ptpn9, Cox5b, Psmb2, Eif3c, Rpl10a,
Rps9, LOC100503055, Steap1, Ap1m1, Rpl27, Prmt1, Uba52, Alyref, Rpl7a, Nop10, Rps10, Gm12508, Lrrc59, Tomm6, Arhgdib, Ppp2r1a, Ppia, Nfix, Ints5, Nedd8, Mmp10, Snrpd2, Fat1

Down-regulated or lower (352):
3110073H01Rik Abce1 Abracl Acta2 Actb Actg1 Actg2 Actn4 Actr2 Actr3 Adam9 Adamts1 Agpat4 Aif1l Ankrd50 Antxr1 Arhgap11a Arl1 Arl5a Arl6ip5 Armcx1 Asah1 Atf4 Atp6ap2 B2m
Basp1 Bgn Bicd2 Bnip3 Bzw1 C78339 Cacybp Cald1 Calm1 Calm2 Calr Canx Capza2 Cavin2 Ccn4 Ccnd1 Ccng1 Cd164 Cd82 Cdh11 Cdh15 Cdkn1a Celf1 Cfl1 Cfl2
Chchd2 Chordc1 Ciao2a Ckb Clmp Cnbp Cnn2 Cnn3 Col3a1 Col4a1 Col4a2 Col5a1 Col5a2 Cox6c Csde1 Csrp1 Ctla2a Ctnnb1 Cystm1 Dars1 Dbi Ddit4 Ddx3x Dek Dhx15
Dipk2a Dll1 Dnajb11 Dnajc7 Dnajc9 Dstn Eef1a1 Eef1b2 Ehd4 Eif2s2 Eif2s3x Eif3a Eif3j1 Eif4a1 Eif4a2 Eif4g2 Eif5 Eloc Eno3 Esyt2 Fabp5 Fam107b Fam111a Fam162a Fam98a
Fdps Fermt2 Fhl1 Flna Fn1 Fstl1 Fth1 Fus Gadd45b Gapdh Gas5 Rgs16 Cycs Gm11847 Gm12191 Gm12481 Gm13363 Gm13430 Gm14419 GM19420 GM19558 Gm19579 GM20253 Gm2710 GM3601
Gm4076 Gm5805 Gm7536 Gm8225 Gm9790 Gnai3 H3f3b H3f5 Hipk3 Hmgcs1 Hmgn1 Hmgn2-ps1 Hmox1 Hnrnpa2b1 Hnrnpa3 Hnrnph1 Hnrnpu Hsp90aa1 Hsp90b1 Hspa5 Hspd1 Hycc1 Idi1 Ifrd1 Igfbp7
Insig1 Itga6 Itm2b Ivns1abp Jund Klf10 Kpna2 Lamp1 Lamp2 Lamtor5 Laptm4a Larp4b LOC100503721 Lox Lpp Lrrc58 Lxn Lyar Macf1 Mad2l1 Magoh Magt1 Man2a1 Map2k1 Matr3
Mcm2 Mef2a Megf10 Memo1 Metap2 Mex3b Midn Mki67 Mob4 Morf4l1 Morf4l1-ps1 Morf4l2 Mrfap1 Msmo1 Msn Mtpn Myadm Mycn Myf5 Myh9 Myl12a Myl6 Mymk Naa50 Naca
Nap1l1 Ncapg2 Ndrg4 Nedd4 Nexn Nfe2l1 Nop58 Npm1 Nptn Nuak1 Nucks1 Nucleolin Nus1 Olfml2b P4hb Pabpc1 Pank3 Pcbp2 Pcnp Pdia3 Peg3 Picalm Pisd Pkia Plod2
Pls3 Pomp Postn Ppp1cb Ppp4r2 Prkar1a Prkar2b Prune2 Psmc3 Psmc6 Ptges3 Ptp4a2 Purb RAB1 Rab18 Rab5a Racgap1 Ralbp1 Rbbp7 Rdx Rheb Rhoq Rnaset2a Rnf217 Rpl12
Rpl15 Rpl17 Rpl22l1 Rpl31-ps17 Rpl39-ps1 Rpl4 Rpl6 Rpl9 Rps12 Rps2 Rps23 Rps24 Rps25 Rps29 Rps7 Rrm2 Sarnp Scd2 Sec23a Selenok Selenot Septin2 Septin7 Serbp1 Serinc1
Serpinh1 Sf3b1 Spp1 Sh3bgrl Sh3glb1 Shcbp1 Slc20a1 Slc7a5 Smc4 Smim15 Snrpe Snx1 Acat2 Sparc Spg21 Sptbn1 Sqle Srp19 Srp54a Srp68 Srp72 Srsf5 Ssr3 Stard4 Strn3
Sumo1 Sumo2 Svbp Svil Tab2 Tacc2 Tagln Tamalin Tcea1 Tceal8 Tceal9 Tfdp1 Timm17a Timp3 Tipin Tjp1 Tmcc3 Tmem109 Tmem123 Tmem263 Tmem38b Tmsb10 Tmsb4x Tnip1 Tnnc1
Tnnt2 Top1 Tpm1 Tpm2 Tpm4 Traf3 Tuba1a Tuba1b Tuba4a Tubb2a Tubb2b Tubb6 Tulp4 Ube2d1 Ube2n Vapa Vasp Vbp1 Vcl Wasf2 Xpo1 Ybx3 Ywhab Ywhae Zbtb18
Zranb2 Zyx

Study: GSE6487
